ZNF100 (DataSet_01_124)
Homo sapiens, KnockTF

Method: differential expression after knockdown or knockout of a transcription factor or cofactor; direction is not given

Most changed genes, in the source's order (499):
POSTN, CRIPTO, ENPP2, POPDC1, S100A10, ANOS1, MAP2, TGFB3, S100A7, REEP1, TCP11L2, WDFY1, SI, PRSS3P2, CIB2, COL15A1, MMP1, RPL23AP64, KBTBD8, SCN7A, STX19, CREB3L2, PHYHIPL, CHN1, SPRING1,
TMCO1, FIGN, MEX3C, PRDX3, PAPSS2, SLC25A51, CAV1, NDFIP2, ASCL3, RYBP, NEDD9, FGL2, SUMO1P3, HPSE, FZD6, TOMM20, TC2N, PARD6B, SFT2D1, CREB3L1, CHST1, TRPA1, CXCL11, GASK1B, FREM2,
MINPP1, PIGH, MMP23B, MMADHC, VEGFA, SETD7, THY1, TNC, TNFRSF12A, CNIH3, FBXO16, GFRA1, CAPN2, SATB2, UBA3, ALCAM, SENP2, TRAPPC2, CTSC, SLC6A9, PSD3, LOXL2, LHFPL6, DYNLT3, ELOVL2,
TMEFF2, PRSS35, USP53, AJAP1, RPS15, PF4, SLFN5, TMEM267, EIF2S2, KRTAP21-1, ACTG1, CDH11, LONRF1, ABITRAM, DDAH1, SNAP91, KIF5C, GJB2, CPED1, CHST2, E2F5, ATP1B1, CORO1A, F3, TTC39A,
ANKRD13A, ATP6V0A1, MOXD1, TIGD3, RPL35, NLK, CDS1, OSTCP1, ARFGEF3, ANKRD30BL, GALNT9, OR13J1, PLPP3, CXADR, BLOC1S6, RASL11B, FAM114A1, VANGL1, STX11, CHPF, TMEM268, TGOLN2, FAM217B, MGC87042, EPHA6,
ADGRB1, CBLL2, TMEM254, PLAAT3, CRK, ITGA11, GLCE, KHK, ANXA3, CABP5, LCOR, RTN4RL1, FABP4, OR6K2, COLEC10, DUSP19, IFNGR1, PRKAB2, RPS13, OR4N4, ADGRG1, JUN, IFITM3, MT1IP, EPS8,
ADK, GLT8D1, INSIG1, NCKAP5, KATNAL1, TNFSF4, TAAR6, ZMAT3, ADAM10, KLHL36, ZNF92, SIPA1L2, DCBLD2, RASL11A, VMA12, FST, BRMS1L, CCNB1IP1, CISD1, SLC31A2, STK38L, FUOM, TBC1D2B, LAMC1, PATJ,
LIN7A, SHTN1, F11R, BRIX1, KIF21A, SNTB1, RNF125, PLS1, H3C1, TAL2, TMEM41A, SERINC5, TRPV1, EPCAM, ARG2, KCNE4, TSACC, JPT1, F2R, EFR3B, RAET1L, SPIRE1, TRIM16, CACNB2, FAM177A1,
MCAM, LHX5, RAP2A, COXFA4, TGFBI, CNOT6, ADAMTS9, PDE1C, AKAP6, LOC440173, TMEM45A, PGM2L1, PEBP1, TXNDC12, PRLHR, FSTL5, STARD5, CCNT2, MDK, WDPCP, WWC1, MINDY2, FNBP1L, OSBPL8, GC,
ZNF271P, KRT18, FUT8, ASIC1, NPBWR2, IGIP, RAF1, TMEM100, ASCC1, TTC19, TAF11, LUZP6, LRRTM2, ZNF566, RAMP2, BNIP3L, FAM177B, TAFA2, RHOB, NAP1L1, NID1, OR2B2, TRIL, ZNF383, TIAM2,
PYGL, TPK1, OR4D11, EIF4A1, LIG4, PPP3CB, WIPI1, PSG9, MLEC, KRT10-AS1, NRAS, ATP8A2, CPE, HMOX1, RASEF, CCDC80, HIGD1B, EPHX3, SCN4B, GAS2L3, ANKRD20A11P, H2BC6, MGAT4A, S100B, YWHAH,
AASDHPPT, RELL1, MRAP2, GOLPH3L, CXCL10, SLC31A1, NANOS1, FAM89A, CAMK2N1, RPS6KA3, KIF23, DPH3, DCAF7, PLA2G10, EML1, KIR3DL1, ADAMTS3, CCN2, RUNX1-IT1, OR10V1, LETMD1, NPM1, NMUR2, CAB39L, KDELR3,
ART4, NUP43, MAP7, LGALS13, RNFT2, KRAS, HECTD2, C5, NFASC, PROS1, NCAM2, MEIOB, AASDH, DNAH14, CAMK2D, PIP4K2C, CMTM6, MAN1A1, UBE2E2, AMIGO2, CTSO, PIEZO2, CCDC144NL, GKAP1, RHOBTB1,
FAM8A1, FGD5, VSTM4, MFSD6, RFESD, PKP2, MOV10, CHRNB1, LINC00052, CLDN1, PPIL3, TESK2, GCLM, PHC1, LYSMD3, CYRIA, GPR15, PTGR1, ADCYAP1R1, C7, SCUBE1, EFEMP1, ACSM2B, BAK1, OR6N2,
FBXO28, SLC6A15, RASGEF1B, NAP1L5, EPAS1, SLC36A4, AKR1C1, TDRD6, PCLAF, LRRN4CL, PREX2, ST3GAL6, PLIN2, EXPH5, SLC16A1, LIMA1, NKAPP1, ATP10D, OR2H2, PXK, DSE, SAMD9L, LLPH, LOC92973, QTMAN,
SLC1A4, ZNF28, PCDH11X, HLA-DPB1, CCRL2, DDHD2, CDK11A, RAC1, KCNK3, LOC641298, OAF, DPP10, EXTL3, ZNF570, LINC03124, CREB5, IER3IP1, BET1, HPF1, PNMA2, EXOC5, CEP55, AP3S2, NRN1, PLA2G4A,
ZFP69B, RCN1, GLYR1, CAMTA1, OMP, LRRN4, TENM1, SELENOI, MED11, FOXG1, CRYGS, PBK, CMTM3, FCGR2A, ANAPC13, ZKSCAN1, GJB6, IQGAP1, OIP5, DCAF16, CLDN6, GFOD2, FAM111B, TIPIN, RAB18,
GCNT2, LOC100130691, ERBB3, SCD5, ANAPC1, EHD3, PTGS1, DARS2, ERLIN1, TGFB1I1, BMPR1B, ABRACL, RTKN2, POU5F1, PBLD, LANCL1, SIX1, MR1, CCL2, RASA2, KLHL24, GNG4, HOXD8, LSAMP, HMGN2,
LAMP2, GALNT7, EIF2S1, CYFIP2, BASP1-AS1, KLF10, HOOK1, PCDH7, TBX20, RHPN2, IFIT2, DCK, FOXL1, GRIK4, FBXW11, SELENOP, KRT8, LYZ, SLC5A4, HLA-DMA, PRPF38A, DOCK5, SGCE, GET1, FMNL2,
NAV2, FNTB, SEC23A, ZNF91, CYP1B1, LSR, CYP2A6, ZNF267, CALB1, CHST12, RBMS3, TPRG1L, HAS2, CNBD1, LINC00158, SMPDL3A, STYK1, MBNL3, SERPINB8, TNFRSF1B, BHLHE40, SNCAIP, IGFBP7, PLPP5
